Compound: pirinixic acid
Species: Homo sapiens
Database: DSigDB
Evidence: expression signature from Connectivity Map microarrays

Down in PC3 cells (1):
- CCN2 (cellular communication network factor 2)

Up in PC3 cells (3):
- ANGPTL4 (angiopoietin like 4)
- PLIN2 (perilipin 2)
- FABP4 (fatty acid binding protein 4)
